CLK4 knockdown 96h HCC515
Homo sapiens, Enrichr library L1000 Kinase and GPCR Perturbations

Set type: genes differentially expressed after knockdown, knockout, mutation or overexpression of the named gene
Resource: https://clue.io/

Up-regulated or higher (300):
RS1, HNF1A, INO80D, CRYGA, UBTD1, VSX1, RPL21, RGS12, GPR173, GLRX3, KLF17P1, ZNF787, CDH22, DUX4L8, MAGEC2, UBXN1, MMP24, ETV3, HCN4, FETUB, TAS2R7, TMEM186, TAAR2, NACA, YIF1B,
TRMU, OR10J1, PTGFR, TBL1Y, SMG6, FOXP3, CRACDL, ZNF408, RBMY2FP, ERICH1, CT55, RTEL1, TRAIP, KRT19P2, PEX12, BRS3, JPH2, TGFBRAP1, KCNQ3, AVPR2, FAM90A1, FOXJ2, FOXE3, ZNF550, PTCD3,
AGRP, MRNIP, LOC100130331, EDA2R, TCL6, CEBPZ, USP22, BMP3, AOC2, ID2B, RPL23A, PSG7, NOS3, CRYGC, ZNF384, SIK2, OR2H2, H3-4, MCHR1, DGCR8, ZNF500, NFKBIL1, PNLIPRP1, OR12D2, TMEM115,
RPL32, MTERF1, SPTBN5, ASIC3, TEX41, HRH2, SLC37A4, LOC100506469, ZNF771, GRK4, MT4, LCT, CHIA, APOE, MOS, GDNF, PVT1, CCT8L2, XYLB, C2CD2, ENOX2, PLA2G2E, KLHL35, WNT6, GAN,
AIRE, GEMIN7, CYP19A1, GAGE1, LOC100294145, ABCC5, RBM48, ADAMTS13, EFNA5, SLC9A3, DCAF4, UBIAD1, LPAL2, EML3, CIAO1, GP1BA, USP4, IKZF2, ASAP1-IT1, CYP2D6, PNLIPRP2, SSTR1, TEF, CCDC134, FGF22,
ING4, ITFG2, ZFYVE26, SLC35A1, HMGA2, SRPK1, CRX, KCNAB3, LOC100128640, ZNF277, KRT37, RGS7, LINC01558, SLC5A5, CHAT, SLC24A1, MRM1, ATF7, TNFRSF9, OPRK1, KLK15, ANGPT4, TSPAN6, ATXN7L1, TNFSF11,
KCNMB3, TOP3B, SLC5A4, NDUFAF5, LOC80054, LOC100287483, DRD2, AOC4P, TBCD, ZNF79, LOC646934, GPATCH4, PDPK1, GPLD1, SMPD2, INHA, ABCC9, GUCY1A2, DDO, CIITA, TRPC3, NUP93, IGF2BP2, TRAF2, PAPPA2,
USP19, TFIP11, MEPE, KHDRBS2, TAF6L, DIO3, TULP2, IFNA6, RPS28, ZCCHC14, KLHL22, TNFRSF13B, FN3K, RPL39, GPR50, IGHG1, TSKU, KMT2D, DEFB126, TEX15, RPS10, BRAF, MRPL46, TRBC2, PIKFYVE,
HMGXB3, GRM6, RAD52, PCDHGA11, LRIT1, KLF12, CHP2, HOXD9, OR6A2, SLC49A3, SPAG11A, ALMS1, REV1, SLC45A2, GRK1, PIK3CB, EPB41L5, YY1, CPLANE2, NDST3, ART1, C2CD2L, CD28, AMBRA1, PGP,
C3orf36, GNAT1, HTR4, RPS14, RPS18, TSLIG2, DGCR6L, PRDM9, SLC7A4, ZNHIT2, HEXA, PRAMEF10, DYRK1A, FAM215A, M6PR, POP1, TOE1, KRT8P12, GATA2, ZNF236, NR6A1, PAX3, RPS6, RGS6, VPS50,
DHX34, SEC14L3, NXF2, SCN10A, SCNN1G, NOP14-AS1, DMWD, ZNF35, GRIN2B, SCAND2P, CELA2A, ZKSCAN5, G6PC2, KRT38, DDX28, SRRD, PRR34, CFAP74, TRMT2A, CYLC1, MCF2L-AS1, AKAP5, MC1R, TSSK2, RPS3A,
PCBP2, HEXA-AS1, RPL41, KIR2DL1, GUCY2D, PAK6, WDR74, SMG8, P2RY4, CPA2, RPL7, GTPBP10, CCDC33, RPS23, EEF1A1, FGF23, GAPDH, ING1, PSPN, TAF4, LARGE1, ESS2, GPX5, SNORA21, CGREF1

Down-regulated or lower (300):
RNF146 ITGAL RAB6A CLASP2 SLC43A1 PDLIM5 SIGLEC8 TRADD SIRT2 AMIGO2 CCDC22 DIS3 CXXC4 MVB12B ESR1 H1-6 CHORDC1 USO1 CASP6 RALGAPA1 LARP7 CARD10 PIGR APPBP2 LOC100131825
ICA1 ZNF480 QTGAL ATXN2L SIM2 LRRC36 PAWR ATP8B3 PYY PSMD13 EHMT1 CBR4 PHF7 MYCNOS PPDPF PPP2R3C FUT6 LATS1 ST3GAL4 SCRN3 UTRN TRAM2 MRPL19 CRK CACTIN
FFAR3 CEP43 POU4F2 CASP8AP2 LRCH4 LINC00474 ST6GALNAC4 STMN4 UBA6 TRIP4 HNRNPD GALT RPAP3 EBNA1BP2 RAB28 MOB4 PRRC2B ALX3 PCBD1 SNX2 SP3P G3BP2 LSM14B CBLL1 APC2
RAN STX7 NRXN1 MGAT1 ECH1 EIF4E ARHGDIA OTULINL RFX3 UNG ABCA2 IQSEC3 MBL1P GFM1 EFCC1 PARP1 FXN LPAR4 MAP4K2 ADAM19 RAB14 VAV2 SRF MTMR12 PDE6D
CNTN2 WAS RABEP2 GPKOW CLEC1A MED20 PTPRJ TES SPI1 SUCLA2 POLR1F LRRC37BP1 PCDHA9 VAMP4 ONECUT1 ILF3 ONECUT2 SETX VPS45 KCNMB2 SARS1 DZIP3 KIAA0040 FMO6P CCNK
SCNN1D MNAT1 SBNO1 TMEM165 TUBB7P CANT1 YKT6 OTUD7B ENOPH1 TTLL5 DCAF8 HTR1D TACR1 POTEKP LRRC41 EML2 CDC27 MAP2K4 FKBP4 NR1I2 ADGRA2 BIRC5 DCPS C2orf72 NUP37
OCRL RAP1GDS1 USP6 ALPG GCNT4 CLCN4 ARMH3 MAGEH1 HIBCH OR2H1 ZMYM3 TLR6 SNAP23 CCNF CDC25A PTPN1 IER3 MEF2A MFNG HADH CNN2 CAMKMT WDFY3 COLQ H2AX
NHLRC2 PKNOX1 STMN2 MEST RND3 RAP1GAP SEC24D DNAJC3 KMT5A SEC63 RALGPS1 UFL1 ALAS1 LOC100506162 MED4 TRIB3 ANKRD34C SLC19A4P APOOL ADARB1 MEF2D HBS1L AIMP1 APLP1 NCOA3
MAGEC3 BMP8B C14orf93 PKP3 PDZD7 PREP TNFRSF10D COPS3 C4BPB CASP5 TMCO1 YTHDC2 ENPP4 SPAG7 TMEM156 MRPS14 LRRC1 RUSC1 C2CD5 EXO5 COL19A1 NIF3L1 MXD3 PRMT3 FIP1L1
RNASEL IFT57 SNRPA1 CDS1 DUS2 RRAGB LOC157627 PACC1 TNKS RAD51C TECR TIMM44 BAIAP2L2 SLC4A5 GOLT1B VAV1 NFYA RABEP1 SNAP91 SAA3P FAM163A FDPS DISC1 LIM2 TRIM3
STAM2 NTN1 ABCB9 GEMIN2 N4BP2L2-IT2 GLI2 XAB2 PDK3 NCAPD3 ADAMTS8 SGCD USP2 FEZ2 AFDN HR USPL1 HUS1 SSNA1 ADAM9 GNAO1 COQ7 GOSR1 WFS1 SRSF1 UNC45A
DNM2 VIPR2 NME1 BRSK2 TMC7 GPR20 HTR7P1 GPD2 PPA2 ARL1 MTUS2 ENTPD5 BARX2 NKX3-2 FTL NOC4L CYCS ATG5 PDE3A WDR47 PART1 RIPOR1 XRCC4 MTRF1 ACBD3
